AMDHD2
Homo sapiens, Harmonizome dataset CM4AI KOLF21J CRISPRi Gene Perturbation Atlas

amidohydrolase domain containing 2.  (NCBI Entrez Gene Database, 51005)

Set type: gene perturbation
Association: gene-gene perturbation associations by differential expression of gene A following perturbation of gene B
Measurement: gene expression by RNA-seq

Increased expression (249):
XPNPEP2, VSTM2A, GJB3, UCP3, PAX3, SIGLEC9, NEU4, TNFSF10, CA6, ARSF, ANKRD34A, PDZD9, ADTRP, HRH4, ABCC9, DNAJC5G, IGFL3, PLIN4, RAX, KRT23, PKD1L1, PCDHGB3, SIRPB2, SUSD2, MKX,
BIRC3, NCCRP1, PTGS2, MYO1A, RPEL1, CSNK2A3, OIT3, THEMIS, SLC10A2, FGF7, PCDHGA12, HBD, LRRC63, ABCG5, MS4A15, LRRC10B, KCNE4, CRX, FABP12, C8orf74, SOWAHB, TCP11, NPIPA3, HRG, FOXL1,
SPMIP1, CAPN9, CD300LF, TBC1D3L, SLC2A2, TMPRSS3, ADRB3, ASB9, GATA1, GATA5, OSTN, ANKRD40CL, TAFA3, CIMIP7, IRF2-DT, CIMAP1B, H3-7, H3C14, LY6L, CFAP276, DNAAF6, PPDPFL, ELOA2, TIMD4, STARD6,
VCX3A, PTP4A1, OR51B5, GOLGA6L4, CIMIP2B, MAP1LC3C, PRB4, PCDHA7, PCDHA3, ZNF436, SLC22A10, GOLGA7B, ZIC4, CACNG2, SLC12A3, INSRR, KLRF1, PDE1B, TPTE, TLR4, TLR7, DMBX1, C1orf162, COL19A1, KAZALD1,
FGR, CALML6, SIAH3, MPZL2, LRRC32, FBXO39, COL17A1, AGXT2, TG, TF, CYP2W1, ASAH2, SUN3, FGF17, CBFA2T3, PLA2G12B, GH1, DDX4, GP1BB, VAX2, KLF1, FIBIN, AQP4, ALDH3B1, AQP6,
NOX1, SERINC4, PKDREJ, LCT, ERICH6, PCDHGA7, NACA2, ITGBL1, GCSAM, CCDC154, ENTPD8, TCEA3, EMP1, TRPM2, TWIST1, OR14A2, PFN4, ASCL1, ORM2, LOXL4, MAGEC3, SLC25A31, MSMP, ERVV-2, IRX1,
DRC7, CLEC2A, ANKRD30B, AMIGO3, PCDHGA5, GALP, WFDC11, IL17D, HSD17B10, BANF2, PRH2, DMRT1, BPIFC, LYPD5, GREM1, LHB, CSF1R, TEX38, TAS2R43, CD80, TCN1, XCR1, OR6A2, PHB2, POMGNT1,
SCRIB, ACTA1, STIL, TLR5, PHIP, EXOC6B, ZNF561, COL14A1, SGCD, MAPKBP1, ZNF581, MTNAP1, ACSM4, PRDM10, PLPP1, ROCK2, CYREN, NME4, BLMH, GNPDA2, PNPLA2, EIF4EBP3, CYP3A7, MPP2, PLN,
L3MBTL2, SHISA7, LDHC, CHEK2, GTF2E1, PKIG, ATIC, WWC1, RFNG, CSDE1, GLE1, BCL2L1, KHK, NAA60, PTPN18, SPACA9, SLC22A6, ZSCAN25, DYNLT2B, KIAA1958, PPM1L, NSG1, DNAJC18, ANKS1B, QKI,
KSR2, NFXL1, GPHRA, TTLL9, KCNJ2, GALR3, PCDHB15, LCN2, ADGRG1, PCSK5, TMEM150C, VCPKMT, BLCAP, SRD5A3, DNASE1, ZDHHC6, GNE, CELF5, SIX5, SUN1, RNF10, FPGS, WWOX, DGKB

Decreased expression (118):
- TMEM121 (transmembrane protein 121)
- MAG (myelin associated glycoprotein)
- CYP2F1 (cytochrome P450 family 2 subfamily F member 1)
- MR1 (major histocompatibility complex, class I-related)
- CTF1 (cardiotrophin 1)
- GFI1B (growth factor independent 1B transcriptional repressor)
- BDKRB2 (bradykinin receptor B2)
- GP1BA (glycoprotein Ib platelet subunit alpha)
- C1orf216 (chromosome 1 open reading frame 216)
- SP100 (SP100 nuclear body protein)
- FAM167A (family with sequence similarity 167 member A)
- CHRNG (cholinergic receptor nicotinic gamma subunit)
- TICAM1 (TIR domain containing adaptor molecule 1)
- TRIM15 (tripartite motif containing 15)
- SOX18 (SRY-box transcription factor 18)
- RASSF10 (Ras association domain family member 10)
- FXYD2 (FXYD domain containing ion transport regulator 2)
- ZNF404 (zinc finger protein 404)
- LYG1 (lysozyme g1)
- TENT5C (terminal nucleotidyltransferase 5C)
- CXCL13 (C-X-C motif chemokine ligand 13)
- GPRASP3 (G protein-coupled receptor associated sorting protein family member 3)
- IMPG1 (interphotoreceptor matrix proteoglycan 1)
- RAD9B (RAD9 checkpoint clamp component B)
- PHF24 (PHD finger protein 24)
- CNR1 (cannabinoid receptor 1)
- RBBP8NL (RBBP8 N-terminal like)
- GLIPR1L2 (GLIPR1 like 2)
- INSL6 (insulin like 6)
- ESPNL (espin like)
- SPTY2D1 (SPT2 chromatin protein domain containing 1)
- ANKFN1 (ankyrin repeat and fibronectin type III domain containing 1)
- GRPEL2 (GrpE like 2, mitochondrial)
- HSBP1 (heat shock factor binding protein 1)
- VPS39 (VPS39 subunit of HOPS complex)
- ZFAND6 (zinc finger AN1-type containing 6)
- CATSPERG (catsper channel auxiliary subunit gamma)
- PPEF1 (protein phosphatase with EF-hand domain 1)
- NDUFB3 (NADH:ubiquinone oxidoreductase subunit B3)
- PPP1R36 (protein phosphatase 1 regulatory subunit 36)
- SEC31A (SEC31 homolog A, COPII component)
- COPB2 (coat protein complex I subunit beta 2)
- TAF2 (TATA-box binding protein associated factor 2)
- STBD1 (starch binding domain 1)
- HSPH1 (heat shock protein family H (Hsp110) member 1)
- GMNN (geminin DNA replication inhibitor)
- UBE2T (ubiquitin conjugating enzyme E2 T)
- GSTT2B (glutathione S-transferase theta 2B)
- PIANP (PILR alpha associated neural protein)
- RBMS3 (RNA binding motif single stranded interacting protein 3)
- CYP39A1 (cytochrome P450 family 39 subfamily A member 1)
- GPAA1 (glycosylphosphatidylinositol anchor attachment 1)
- CAMKK1 (calcium/calmodulin dependent protein kinase kinase 1)
- CEACAM19 (CEA cell adhesion molecule 19)
- ASB1 (ankyrin repeat and SOCS box containing 1)
- AMDHD2 (amidohydrolase domain containing 2)
- AMPH (amphiphysin)
- DERL3 (derlin 3)
- RPL22L1 (ribosomal protein L22 like 1)
- UBFD1 (ubiquitin family domain containing 1)
- PLEKHJ1 (pleckstrin homology domain containing J1)
- HDAC3 (histone deacetylase 3)
- SQLE (squalene epoxidase)
- SRSF11 (serine and arginine rich splicing factor 11)
- ARHGEF18 (Rho/Rac guanine nucleotide exchange factor 18)
- BANP (BTG3 associated nuclear protein)
- CD59 (CD59 molecule (CD59 blood group))
- TSSK6 (testis specific serine kinase 6)
- ENKD1 (enkurin domain containing 1)
- TRIM72 (tripartite motif containing 72)
- CMPK1 (cytidine/uridine monophosphate kinase 1)
- TMEM255B (transmembrane protein 255B)
- SAPCD1 (suppressor APC domain containing 1)
- ENKUR (enkurin, TRPC channel interacting protein)
- YBX3 (Y-box binding protein 3)
- HERPUD2 (HERPUD family member 2)
- OAF (out at first homolog)
- IP6K1 (inositol hexakisphosphate kinase 1)
- RGPD2 (RANBP2 like and GRIP domain containing 2)
- TLCD5 (TLC domain containing 5)
- SLC48A1 (solute carrier family 48 member 1)
- AP1S1 (adaptor related protein complex 1 subunit sigma 1)
- NOP53 (NOP53 ribosome biogenesis factor)
- METTL2A (methyltransferase 2A, tRNA N3-cytidine)
- TOR4A (torsin family 4 member A)
- NUP107 (nucleoporin 107)
- RNF121 (ring finger protein 121)
- DNTTIP1 (deoxynucleotidyltransferase terminal interacting protein 1)
- GRB14 (growth factor receptor bound protein 14)
- MT1M (metallothionein 1M)
- MYO3B (myosin IIIB)
- MARS2 (methionyl-tRNA synthetase 2, mitochondrial)
- CHEK1 (checkpoint kinase 1)
- ATP6V1B2 (ATPase H+ transporting V1 subunit B2)
- FOXJ1 (forkhead box J1)
- ANPEP (alanyl aminopeptidase, membrane)
- CRYGS (crystallin gamma S)
- PRMT7 (protein arginine methyltransferase 7)
- GPR183 (G protein-coupled receptor 183)
- FAM110B (family with sequence similarity 110 member B)
- ELMO3 (engulfment and cell motility 3)
- EPOP (elongin BC and polycomb repressive complex 2 associated protein)
- H4C1 (H4 clustered histone 1)
- STARD13 (StAR related lipid transfer domain containing 13)
- TCF7L2 (transcription factor 7 like 2)
- GRK3 (G protein-coupled receptor kinase 3)
- RRAGC (Ras related GTP binding C)
- TMEM50A (transmembrane protein 50A)
- PPM1N (protein phosphatase, Mg2+/Mn2+ dependent 1N (putative))
- CEP68 (centrosomal protein 68)
- IGSF9 (immunoglobulin superfamily member 9)
- TASP1 (taspase 1)
- LZTS3 (leucine zipper tumor suppressor family member 3)
- C3orf70 (chromosome 3 open reading frame 70)
- SPICE1 (spindle and centriole associated protein 1)
- TCF4 (transcription factor 4)
- A1BG (alpha-1-B glycoprotein)
- CENPI (centromere protein I)
